2,6-dimethylpiperidine-4363
Homo sapiens, Harmonizome dataset CMAP Signatures of Differentially Expressed Genes for Small Molecules

Set type: small molecule perturbation
Association: gene-small molecule associations by differential expression of gene following small molecule perturbation
Measurement: gene expression by microarray

Increased expression (98):
ABCG4 ACSL5 ADH1C AMN ATXN7L1 BAZ1B BDKRB2 BIN1 BMP8A C22orf46P CD200 CEBPE CELF3 CLEC7A COX6A2 CPEB1 EPHB2 FLT3 FRMD8 FST FUT6 FYB1 GPATCH4 GPR37L1 H2AX
HLA-DPA1 HOXA1 HOXA6 HSF4 IFI27 IFI6 IMPG2 ITPR2 KCNB1 KCNC2 KCNJ14 KCNK10 KERA KLF6 KLK10 KLRD1 LAIR1 LDHB LILRB1 LILRB3 LOXL2 LOXL3 MC5R MGAT3 MMP19
MNMIP1 MOBP MYH15 MYT1 N4BP1 NPRL2 NR0B2 NTRK3 OR10H1 OSBPL7 PCK1 PDE4DIP PGLYRP4 PKD2L2 PLCB2 PLEK PPFIBP2 PPP2R1B PPP2R2B PRKCB PRLH PTPRCAP RFC1 SCAPER SERHL2
SFTPC SLC25A30 SLC35D1 SLC6A9 SMARCA1 SNRNP200 SPOCK1 SPTBN5 SULT4A1 SV2A SWAP70 TAGLN3 TAPT1 TDRD12 THRB TNFAIP3 TRBC1 UTRN WNT8B WSCD1 ZDHHC8BP ZNF264 ZXDB

Decreased expression (97):
- ACTL8 (actin like 8)
- ADAP2 (ArfGAP with dual PH domains 2)
- AIRIM (AFG2 interacting ribosome maturation factor)
- ANXA2P3 (annexin A2 pseudogene 3)
- ARHGEF26 (Rho guanine nucleotide exchange factor 26)
- BHLHE41 (basic helix-loop-helix family member e41)
- CALML5 (calmodulin like 5)
- CAMK1 (calcium/calmodulin dependent protein kinase I)
- CAPN5 (calpain 5)
- CCDC9 (coiled-coil domain containing 9)
- CDK3 (cyclin dependent kinase 3)
- CES3 (carboxylesterase 3)
- CIDEB (cell death inducing DFFA like effector b)
- CLN6 (CLN6 transmembrane ER protein)
- CUZD1 (CUB and zona pellucida like domains 1)
- DBR1 (debranching RNA lariats 1)
- DNAJB14 (DnaJ heat shock protein family (Hsp40) member B14)
- DNAJC28 (DnaJ heat shock protein family (Hsp40) member C28)
- DNM1 (dynamin 1)
- ERCC2 (ERCC excision repair 2, TFIIH core complex helicase subunit)
- ETV6 (ETS variant transcription factor 6)
- EVPL (envoplakin)
- EXO5 (exonuclease 5)
- FBXO2 (F-box protein 2)
- FKRP (fukutin related protein)
- FLT4 (fms related receptor tyrosine kinase 4)
- GMEB1 (glucocorticoid modulatory element binding protein 1)
- GPR143 (G protein-coupled receptor 143)
- GTF2A1 (general transcription factor IIA subunit 1)
- H2AC15 (H2A clustered histone 15)
- H2BC4 (H2B clustered histone 4)
- HAUS6 (HAUS augmin like complex subunit 6)
- HCAR3 (hydroxycarboxylic acid receptor 3)
- HDAC7 (histone deacetylase 7)
- HEY2 (hes related family bHLH transcription factor with YRPW motif 2)
- HSPA1L (heat shock protein family A (Hsp70) member 1 like)
- ITPKB (inositol-trisphosphate 3-kinase B)
- KANSL1L (KAT8 regulatory NSL complex subunit 1 like)
- KCNN2 (potassium calcium-activated channel subfamily N member 2)
- KIAA0319L (KIAA0319 like)
- KLF11 (KLF transcription factor 11)
- KLHL25 (kelch like family member 25)
- LIN7A (lin-7 cell polarity scaffold A)
- LINS1 (lines homolog 1)
- LOC157562
- MAP3K1 (mitogen-activated protein kinase kinase kinase 1)
- MBTPS2 (membrane bound transcription factor peptidase, site 2)
- MCOLN3 (mucolipin TRP cation channel 3)
- NCALD (neurocalcin delta)
- NPFFR1 (neuropeptide FF receptor 1)
- NUS1P3 (NUS1 pseudogene 3)
- ODAD2 (outer dynein arm docking complex subunit 2)
- OR7E47P (olfactory receptor family 7 subfamily E member 47 pseudogene)
- OTUD3 (OTU deubiquitinase 3)
- OVGP1 (oviductal glycoprotein 1)
- PADI1 (peptidyl arginine deiminase 1)
- PAIP2B (poly(A) binding protein interacting protein 2B)
- PCDHB3 (protocadherin beta 3)
- PIM2 (Pim-2 proto-oncogene, serine/threonine kinase)
- PLEKHB1 (pleckstrin homology domain containing B1)
- PLXNA3 (plexin A3)
- POLR1HASP (POLR1H antisense, pseudogene)
- PRR4 (proline rich 4)
- PTPN9 (protein tyrosine phosphatase non-receptor type 9)
- PUS7L (pseudouridine synthase 7 like)
- QPCTL (glutaminyl-peptide cyclotransferase like)
- RAB30 (RAB30, member RAS oncogene family)
- RAB40C (RAB40C, member RAS oncogene family)
- RGL2 (ral guanine nucleotide dissociation stimulator like 2)
- RPS6KA4 (ribosomal protein S6 kinase A4)
- S100A9 (S100 calcium binding protein A9)
- SAYSD1 (SAYSVFN motif domain containing 1)
- SGMS1 (sphingomyelin synthase 1)
- SLC47A1 (solute carrier family 47 member 1)
- SLC67A1-AS (SLC67A1 antisense RNA)
- SMG1 (SMG1 nonsense mediated mRNA decay associated PI3K related kinase)
- SPINK5 (serine peptidase inhibitor Kazal type 5)
- STAG3L4 (STAG3 cohesin complex component like 4 (pseudogene))
- STEEP1 (STING1 ER exit protein 1)
- STON1 (stonin 1)
- THNSL1 (threonine synthase like 1)
- TMEM120B (transmembrane protein 120B)
- TMEM209 (transmembrane protein 209)
- TMPRSS2 (transmembrane serine protease 2)
- TRAIP (TRAF interacting protein)
- TRDMT1 (tRNA aspartic acid methyltransferase 1)
- TTF2 (transcription termination factor 2)
- USP19 (ubiquitin specific peptidase 19)
- VASH1 (vasohibin 1)
- WDR19 (WD repeat domain 19)
- ZDHHC14 (zDHHC palmitoyltransferase 14)
- ZFHX4 (zinc finger homeobox 4)
- ZNF16 (zinc finger protein 16)
- ZNF212 (zinc finger protein 212)
- ZNF286A (zinc finger protein 286A)
- ZNF551 (zinc finger protein 551)
- ZNF573 (zinc finger protein 573)
